Organism: Homo sapiens
Source: CM4AI KOLF21J CRISPRi Gene Perturbation Atlas, Harmonizome

Up-regulated genes (249):
FRAT2, C20orf144, ULBP1, OSBPL6, RSPO3, ZAR1, MBLAC1, KLRK1, PRM1, GJA3, RNASE6, LMAN1L, DYDC1, SERPINA12, LIPH, XCL1, SEC22C, CFAP141, PPP1R27, KRT17, VCAN, C2CD4D, KLK7, RGL4, TNS4,
SPRR1B, OLAH, ISLR, DEFB107B, ACOT13, FAM194C, EOMES, ZCCHC12, OR13G1, NRN1, ADGB, DDX5, COQ4, CCNT2, ARLN, PIGP, AFG2A, LRRC3B, ARL15, NFAM1, ZNF728, PRELP, RYR3, SMIM22, DND1,
PGBDF, PF4V1, POSTN, ROBO4, ING2, CYB5R2, CCDC187, CH25H, C1orf52, SNAI2, COL17A1, C15orf62, APOF, TEX38, CXCR5, CYP4B1, PRUNE1, ABI3, SMIM31, GPR21, SLC6A13, BTC, ZSCAN5B, GOLGA6C, SLC17A3,
SP100, CDH5, GLUD2, KCNA6, PAGE4, TTYH1, GPRC5A, SCNN1D, DDX50, SOCS3, PRPH, INHA, HRH4, ANKRD10, ABCC5, ZCCHC4, DACT3, CLEC9A, B4GALNT1, ECD, SGK2, ANKRD60, FSTL4, NPIPB8, BIN2,
ACSM4, NYX, WDR87, FRAT1, BACC1, ETV3L, TMEM176A, TRPC6, SLCO2B1, NRGN, CLDN9, CBR4, AOC3, PTGDR2, LTBP2, PDC, SLC33A2, GPR68, DENND6A, DNMT3A, SLC9A3, PANK4, BDKRB1, LEP, S100P,
CAV3, LPAR5, FUBP1, UBXN2B, THTPA, H2BC17, SOD3, HSPA8, WNT9B, CCDC152, DNAJC19, NPAP1, GPR85, SLITRK6, RAD21L1, ELFN2, NKRF, PKD2L1, GDF7, MIA, TRIM28, TOMT, H2BC26, RAB43, LGALS4,
SPMIP11, SDSL, PAGE2B, OR4M2, LAMB3, OR51L1, GSC, S100A14, TPR, DMRT1, KLK2, C1QL2, TMEM132D, NIPAL3, GRXCR2, CCDC28A, TAS2R31, GUCY2D, AQP3, SIX2, PKD1L1, FGF17, PXDN, IL25, LY96,
PRRX1, LOC124900192, BNIP5, GH2, CLEC2A, GTF2H5, TSGA10IP, TCAP, VPS26A, SLC23A3, LRFN2, SLX1A, RGPD5, PTGS1, TBX10, RELN, TSPAN32, CHRD, DBX2, TRIM74, CCDC87, NPIPB7, ABCB10, BDKRB2, APOBEC1,
DNAH2, CFAP97D2, ATOH1, ALAS2, ARL6IP5, PCDH12, SERINC4, MILR1, DNAJB11, SAG, PCDH8, MTPN, OLFM4, ZNF641, MC5R, SLC39A5, MKRN3, OR1B1, FAM9B, CNMD, DCT, DUSP13B, TNFRSF6B, SHE, HES2,
OOSP3, NABP1, HAPLN2, NR4A3, SCNN1B, SH3TC2, ITGB3, SOX21, ARHGAP20, ZNF648, MS4A4E, NDST1, GNGT2, FAM216B, NPIPA2, SPHKAP, GUCY2F, HAO2, SAMD11, HK3, FGF7, NPC1L1, CYSRT1, PDGFC

Silenced gene: ACBD4
